Organism: Homo sapiens
Source: Enrichr library RNAseq Automatic GEO Signatures Human
Set type: genes differentially expressed between conditions of a GEO RNA-seq study

Up-regulated or higher (250):
ABCC9, ABHD5, AC005363.9, AC006509.7, AC008074.1, AC090498.1, ACSBG1, ACSL3, ANKRD42, ANKS4B, AP006285.1, AP006285.2, ARID4B, ARIH1, ASNSD1, ATP6V0D2, BCL2L15, BLOC1S2, BNIP1, BRMS1L, BZW1P2, C6orf141, C7orf57, CCDC24, CCDC43,
CCDC59, CCDC90B, CCL3L3, CCL4L2, CCNC, CCNH, CCNYL2, CCT6A2P, CCT6A3P, CD276, CD2AP, CDCP1, CDH6, CDK17, CENPN, CEP112, CEP164P1, CFAP36, CFL2, CHD1, CHN1, CHODL, CHRNB2, CIP2A, CLEC2B,
CLIC2, CLNK, CNOT2, CNTLN, COPS2, COPS8, CPM, CSNK1G3, CTC-575D19.1, CTD-2370N5.3, CUL3, CWC15, CWF19L2, DDX20, DNAJC2, DNAJC28, DNM1L, DONSON, DTX4, EEF1A1P13, EEF1A1P5, EEF1A1P9, EEF1AKMT2, EFCAB3, EID3,
EMC3, ENPP1, EOGT, EVI2B, EXOSC9, FAAP24, FAM161B, FAM169BP, FBXL2, FBXO11, FOXO3, FOXP1, GBP6, GCNT7, GEN1, GNA13, GOLGB1, GSDME, H4C15, HAL, HAP1, HMGN5, HNF4A, HNRNPA1L3, HTR2B,
HTR3B, HUNK, HYCC1, IFRD1, IFT57, IL20RB, INAVA, INMT, ISM1, JAM3, JMJD1C, KCNJ15, KIF18A, KIF23, KIT, KLF9, KLLN, KRR1, KRT8, LGI1, LGSN, LILRA2, LLPH, LOXL3, LPAR3,
LRRC2, LSM8, LSMEM1, LYPD5, MAP9, MARVELD3, MATR3, MBIP, MCM8, MED21, MEX3C, MOBP, MOK, MRPS22, MTRNR2L10, NAF1, NCOA7, NDUFA5, NECAB1, NEK5, NKIRAS1, NUDT4, OLA1, OMG, PAQR3,
PCGF5, PCNP, PDK3, PFDN4, PLA2G4C, POLRMTP1, PPIG, PPIL4, PPM1D, PPP2CA, PPP4R3A, PRG4, PRKAR2B, PRPF38B, PTCHD1, RAB14, RAB18, RAB2A, RASGEF1B, RBM25, RBM7, REST, REXO1L1P, RFC3, RGMA,
RP11-44F14.1, RP11-484L7.2, RP11-49K24.6, RP11-507K12.1, RP11-56B16.2, RP11-57K17.1, RP11-61N20.3, RP11-693N9.2, RP11-762I7.5, RP11-864I4.1, RP13-93L13.2, RP4-756H11.5, RPGR, RPL13AP5, RPL13AP7, RPL13P12, RPL4P6, RPL7P9, RPL9P8, RPSA2, RRM2B, RSPH9, RWDD1, SAAL1, SENP8,
SFPQ, SHOC2, SIRT1, SLTM, SMC5, SMG1P4, SMG1P6, SNX22, SPC24, SPC25, SPP2, SREK1, SREK1IP1, STMND1, STRN3, SUB1, SUPV3L1, SYNPO2L, TACR2, TBC1D15, TERF1, TEX14, THBS1, TLCD3B, TMC2,
TMEM231, TMEM266, TMEM67, TMEM87A, TNNT2, TOPORS, TRIO, TRPM4, UBE2B, USP1, VCPKMT, WAC, YAP1, ZNF136, ZNF154, ZNF257, ZNF268, ZNF615, ZNF658, ZNF826P, ZNG1E, ZPBP2, ZSCAN31, ZUP1, ZWILCH

Down-regulated or lower (250):
ZFP41, SMIM10L2A, MTA1, TBC1D13, ANKRD11, WFS1, OSGIN1, PKD1, AGAP2, TRBV6-3, H6PD, PSD4, PPM1F, RP4-583P15.15, RASAL3, ANKLE1, UBE2O, CYBC1, EML2, KBTBD4, TRMU, SLC30A2, RBCK1, CAPN10, ZBED1,
TMEM229B, KRTAP5-11, TTC7A, AKT1, DCTD, ERCC2, TAF6, HAGH, LZTR1, GOLGA2, SLX1A, WDTC1, PTGIR, DOK4, RP11-544M22.13, TRBJ2-6, BRICD5, PIP5K1C, DGCR2, TIPE1, PRR12, ZFYVE27, CDK2AP2, C2CD2L, TMEM265,
XRCC3, ZER1, SBF1, CEBPB, UBE3B, MUM1, CCDC88B, KLHL36, TNRC18, USP5, FBRSL1, STK11, ARID3A, HELZ2, PROCA1, DNM2, DHRSX, GOLGA2P10, KDM4A, LPAR5, VAV1, TSPAN33, NELFB, SLC12A9, PSKH1,
MMP25, SLC38A10, PIP4K2B, AHDC1, DHRS13, WWP2, CALM3, PMS2P7, AC145212.1, KCTD13, ASB16, FLII, RAI1, IZUMO4, PPP6R1, HIBADH, FAM219A, NDOR1, KDM4B, THEM6, EXOC7, ZNF316, NFIC, FAM89B, AP2A2,
RELL2, NPLOC4, ARHGAP27, KATNB1, PPIL2, C10orf95, WASH5P, SIPA1L3, DHPS, NFATC2IP, RABL6, PML, CALR, DENND4B, ZBTB7B, MAPK13, MED24, RP11-958N24.1, IKZF1, AGAP14P, ATG7, ARRDC1, SYMPK, ALG12, P2RX5,
ZNF865, CAMTA2, TMEM129, LRRC14, TRAPPC12, ZFP64, RPSAP54, CBX7, ATF6B, UNKL, INO80B, PELI3, DTNBP1, P3H4, RECQL4, ST3GAL2, MAPKBP1, ZNF512B, G6PD, RP11-1023L17.2, CIC, DTX2P1, TPCN2, PKD1P1, FKBP15,
XRCC1, SIN3B, RP11-468E2.2, NCOR2, KLHL17, PEX14, SAMD1, CBX8, RP11-435I10.4, AXIN1, ZDHHC8, XYLT2, PPP1R13L, STK25, RP1-283E3.4, INCENP, INTS1, GATAD2A, ARAP1, CDK2, CMTR1, MGRN1, ZBED10P, NEURL4, TEKTIP1,
BRD3, TBC1D9B, SH2B1, CHFR, RP4-740C4.5, HDDC3, GPR35, RNF123, AKT2, CDAN1, PLCB3, PARP10, DLGAP4, USP35, ASMTL, MLLT6, AMBRA1, TPRN, AC012358.4, AP2A1, ARID3B, TREX1, GRIPAP1, CTB-50L17.10, MAP3K10,
ERVMER34-1, EPN2, TTLL11, CTBP1, RNF31, RP11-281O15.7, HSD17B1, ZNF710, PLEKHM1, PPT2-EGFL8, TSC22D4, PPP1R9B, SARM1, ASLP1, PIK3R2, DNAL4, CSK, LLGL1, CPSF1, PPAN-P2RY11, CCDC134, MED22, CCDC102A, CRELD2, GMIP,
FHIP2B, FBH1, GYS1, TECPR2, NAXD, RINL, C1QTNF3-AMACR, C8orf82, ZSWIM4, PEX6, CABIN1, DGKQ, ABCC10, PIK3C2B, ANKRD30BL, SLC33A2, KMT2B, WDR81, MPG, CYB5R2, ABCB8, PKD1P6, NRROS, AGAP3, DDX11

Gene list: Stochastic Principles Governing Alternative GSE80016 1
Study: GSE80016
